Myotonic Dystrophy 1 Up-Regulated Genes In The Human Heart GSE86356
Mus musculus, Enrichr library HDSigDB Mouse 2021

Study: GSE86356
Set type: gene signatures collected for Huntington's disease research
Resource: https://www.hdinhd.org/

Genes (321):
Ablim2, Acacb, Acer1, Acot11, Acsf2, Actn2, Adck1, Adgrg4, Adgrv1, Ahsp, Akap7, Angptl6, Ankfn1, Ankrd23, Ankrd63, Ano4, Anxa13, Aoc1l1, Aqp4, Arhgap8, Armh1, Asb5, Atp13a5, Atp1b4, Baat,
Best3, Btc, C1qtnf4, Calca, Calcr, Camp, Capn11, Casq1, Cc2d2b, Ccdc190, Ccl24, Ccl3, Ccl4, Ccr4, Cd33, Cd7, Cdh13, Cdh20, Ceacam2, Cfap57, Chad, Chit1, Chka, Chodl, Cited1,
Clca2, Cldn2, Clvs1, Cndp1, Cngb3, Col22a1, Cpne6, Crabp2, Cracd, Crispld1, Cux2, Cyp2e1, Dbx2, Dcx, Ddi2, Dmrt2, Dnah10, Dok5, Dpp10, Elavl2, Enam, Eno3, Eno4, Entpd8, Eomes,
Ermn, Erp27, Esm1, Exoc3l4, F7, Fam216b, Fancc, Fbll1, Fcrl5, Ffar4, Fgf13, Fhl1, Fkbp1a, Fndc7, Foxd4, Fras1, Frmpd3, Fry, Fzd9, Gabrd, Gadl1, Gas2l2, Gckr, Gcm2, Gdf5,
Gdnf, Gfi1, Golga2, Gpc5, Gpt2, Gria3, Grin2a, Gypa, Gzmn, Hcn1, Hdac9, Hhip, Hk2, Hmgn3, Hsf2bp, Htr2a, Htra4, Icam5, Igfals, Igsf9b, Il5ra, Itgb6, Jchain, Kcne2, Kcnf1,
Khdrbs2, Kif26b, Kif6, Klf14, Klhl10, Klhl40, Klrc1, Klrc2, Krtap10-30, Krtap10-4, Krtap12-1, Ldb3, Lefty1, Lefty2, Lix1, Lmo7, Lonrf2, Lrit3, Lrrc18, Lrrc38, Lrrd1, Lrrfip2, Lrrn1, Lrrtm3, Luzp2,
Lypd3, Macc1, Maged1, Magi2, Masp1, Mat1a, Mccc1, Mep1b, Mical3, Mlc1, Mpo, Mroh7, Ms4a1, Mstn, Muc19, Muc5b, Mustn1, Mybpc1, Myh2, Myh3, Myh4, Myl1, Mylk4, Myo1a, Myof,
Myom3, Myot, Myoz1, Naca, Nanog, Nap1l3, Nat1, Ndp, Ndufa10, Ndufs5, Neb, Nell2, Nhlrc4, Nlrp14, Nnat, Nog, Noxred1, Nrxn2, Ntrk3, Nudt10, Nxpe2, Oca2, P2rx6, P2ry4, Pcbp3,
Pcdha10, Pclo, Pcyt1b, Pdia2, Pdlim3, Pfkfb1, Pfkfb3, Phf24, Phka1, Pla2g4e, Pld5, Pmfbp1, Ppp1r1b, Ppp1r1c, Prkg2, Prkn, Prr15l, Prrx1, Prrx2, Psd2, Pxt1, Pygm, Rag2, Rassf6, Rbp2,
Rdh5, Reep1, Rflna, Rfx8, Rhebl1, Riiad1, Rimbp2, Rims4, Rsph4a, Rxfp4, Rxrg, Ryr3, S100z, Sall4, Scg5, Sdr9c7, Sema6d, Serinc2, Sfrp2, Sfrp5, Sgcd, Sh2d1a, Shd, Shisa2, Siah3,
Sit1, Skap1, Slc10a2, Slc25a2, Slc29a2, Slc2a5, Slc35f4, Slc36a2, Slc38a4, Sln, Snca, Spata9, Spns3, Spock3, Srgap3, Srr, St18, Stac3, Stxbp5l, Styk1, Sucnr1, Svil, Syce2, Syndig1l, Synpo2,
Syt10, Syt2, Tarbp1, Tbx1, Tecta, Tedc2, Tekt3, Tenm1, Tgfb2, Tgm4, Thrb, Tigd3, Tincr, Tmc1, Tmem145, Tmem158, Tmem215, Tmem72, Tmod1, Tmprss13, Tmprss4, Tnc, Tnfsf18, Tnik, Tnni1,
Tnnt1, Tph2, Trat1, Trbc1, Trdn, Trim50, Trim55, Ube2h, Ucp1, Ulbp1, Unc5d, Unc80, Usp32, Vtcn1, Vwa3b, Wdr72, Wdr73, Wee2, Wfdc3, Xirp2, Zyg11a
